Silenced gene: LHX6
Species: Homo sapiens
Database: CM4AI KOLF21J CRISPRi Gene Perturbation Atlas, Harmonizome

Up-regulated genes (247):
CYP4Z1, NUTM2F, DEPP1, GPR183, EFCAB9, GOLGA6B, EPX, EFCAB12, ZNF619, PTPN7, TESK2, SSRP1, BDKRB1, HELT, CRH, EGR2, ETV3L, INTU, MAB21L1, TBC1D10C, HTR3C, TYSND1, NLRX1, SSTR1, AWAT2,
SPMIP1, TBC1D31, RTBDN, LOC124902436, RPA1, ZNF648, ELP2, HSPA1L, FUT3, LACTB2, KCNK10, CRTAM, OVOL1, KRTAP5-9, CD274, UBE2L3, RERE, ICAM5, OGFOD3, TAS2R5, SCNN1G, SIGLEC11, NT5C1A, ELF4, SLC22A9,
TLE5, WDHD1, CPPED1, POP5, ISYNA1, SLC7A7, FAM177B, ZNF653, ASCL5, NPIPB13, ADGRG7, LILRB3, NFAM1, TAS1R1, LRRD1, MEOX1, PTGR2, LDB1, OCM, HJV, SEC14L3, GCOM1, SLC12A2, BTNL9, ODAD3,
ANKRD2, PARP3, ANKRD62, GYPB, HGFAC, KRT15, HTR5A, MYO7B, THSD1, TPRN, WHAMM, FAM228A, GREP1, AOC1, CFAP107, SUPT4H1, PLA2G5, GSTA1, CALCA, CMTM2, CD209, ACTR10, APOBEC3A, METTL21C, CEACAM8,
TMEM236, SLC25A32, TCP11, GPAT2, SPR, IRX1, TNFSF13, ERVFRD-1, RGPD4, GAGE10, TAS2R43, DUOX2, SMIM31, MB, EBF2, CCNE2, GSTM5, DHH, INSL6, FBXO47, C8orf90, BMP7, CLDN2, DPP9, SLC36A2,
TTC9B, ENDOD1, EDN1, CYSLTR1, DEFB135, SRGN, GFI1, HES4, TCF21, RP1, BEST3, TRAPPC2L, PCDHGA4, CXCL16, EFCAB14, ASGR2, NYAP1, ADAM12, CLCNKA, NELL2, SAMD5, TBXA2R, TMC2, CGREF1, SAMD9,
TPH1, MINDY4B, CPSF4L, PRTN3, TAS2R50, TMEM270, NRGN, FNDC1, TTYH3, SERPINA10, TRPM8, GATA2, OR1B1, ISCA2, VTCN1, CYP4F12, CD48, HLF, HSD3B1, BIN2, MC1R, MAGEE2, ZP2, CD53, C16orf54,
CMPK2, CFAP157, MAP2K7, FAM90A12, SPATA21, NLRP3, NAA11, XCL1, ITIH6, KCNJ4, STPG3, AWAT1, SLC6A1, LY6G6C, CXorf49C, OR52A5, HEATR9, H2AC25, APLNR, COL6A5, FASTKD4, CRYAA, NANOS3, GNGT2, KRTAP5-5,
GEM, ADGRG3, PLA2G2C, SLC22A25, CIMAP1B, STARD6, H4C12, CYP2D6, MAP3K19, HHATL, GRIN3A, ASCL2, ERVW-1, CKM, LRRC8E, UGT2B17, LDHC, SLC5A8, B3GALT4, ACP4, ETFA, LRG1, BTNL2, TNFRSF10C, STING1,
DDC, TCEA3, LAMB4, SURF6, UBL7, OPRK1, ARX, GPT, SEMA3C, STAP1, PLCD4, NDUFAF2, PLPP7, CSF3R, ANKRD13A, CCDC92, LRRC74B, OXNAD1, PRICKLE4, IL1RN, TRIT1, TCN2
